# AKT1.CDK2.ERBB2.IGF1R.KDR.LCK.MAPK1.MET.PDGFRA.PDGFRB CPC006 HCC515 6H:BRD-K34581968-001-01-2:11.1

Organism: Homo sapiens
Source: KEA3, L1000FWD kinase drug targets library
Content: genes that change under drugs that target the kinase (L1000)

Genes (410):
ABLIM1, ACKR3, ADAMTS1, ADAMTS5, ADD3, ADGRL2, ADGRL3, ADI1, ADORA2B, ADRB2, AGPAT5, AKAP12, ALDH1A3, ALG13, ALOX5, ALOX5AP, AMDHD2, ANPEP, ANXA4, ANXA6, APOBEC3B, AREG, ARL4C, ARL6IP5, ASCL1,
ATF5, ATP1B1, ATP2A3, BASP1, BCL3, BCL6, BGN, BIRC3, BLK, BMP7, BST2, BTG2, BTN3A3, BZW1, C1QTNF3, C3, CA2, CAPRIN2, CAST, CCDC28B, CCL20, CCN2, CCND1, CCNF, CCNG2,
CCT2, CD200, CD44, CD58, CD59, CD72, CD9, CDC42EP3, CDCP1, CDH1, CEACAM1, CENPA, CFB, CFLAR, CGA, CHI3L1, CLDN8, CLU, CNIH3, COL11A1, COL4A5, COL5A2, COL6A3, CPB1, CRIP1,
CRYAB, CSF2RB, CTSZ, CXCL10, CXCL13, CXCL14, CXCL5, CXCL6, CYP2E1, DCN, DDHD2, DDX10, DDX21, DHRS9, DKK1, DLC1, DLK1, DNAJB1, DNAJC12, DNMBP, DPYD, DUSP1, DUSP2, DUSP4, DUSP5,
DUSP6, EBI3, EDNRA, EFEMP1, EFNA1, EFNB2, EGR1, EGR2, EGR3, EIF1, EIF4A1, EIF5, ELF1, ELK3, EMP1, EMX2, ENC1, ENO3, EPHA2, EPHB2, ERBB3, EREG, ETV5, FADS3, FAM107A,
FAM13A, FAM171A1, FASN, FBXW7, FGFR3, FJX1, FOLR1, FOS, FOSB, FOSL1, FST, FTH1, FUT8, FXYD3, GBP1, GBP2, GCH1, GEM, GPX4, GRN, GTF2E2, GTSE1, GULP1, H2BC5, H3-3B,
HBB, HBEGF, HBP1, HDHD5, HES1, HGF, HMGA2, HOMER1, HPGD, HSPA1A, HSPA6, HSPA8, HSPB8, HSPH1, HTATIP2, ICAM1, IER2, IFI30, IFIH1, IFITM1, IFITM2, IFITM3, IGFBP5, IGFBP7, IKBKE,
IL13RA2, IL32, INPP4B, IRS1, ISL1, ITGA4, ITGA6, ITGAV, ITSN2, JUN, KCTD5, KIAA0753, KLF4, KLHL24, KRT14, KRT17, KRT7, LDB2, LEPROTL1, LGR5, LIF, LITAF, LOX, LRRC17, LTB,
LXN, MAN2A1, MAP1B, MAP4K4, MAP7, MARCKS, MB, MBNL2, MCL1, MCOLN1, MDFIC, MECOM, MGP, MICALL1, MLPH, MNDA, MORC4, MPHOSPH6, MRPS2, MXD4, MYC, MYO1B, NAA15, NAA38, NBEA,
NBN, NCAM1, NCF1C, NCK1, NDC80, NDRG1, NEBL, NEFH, NETO2, NFE2L1, NFE2L2, NFKB1, NFKB2, NFKBIA, NINJ1, NOP16, NOTCH2, NOTCH2NLA, NR2F2, NR3C1, NR4A2, NRP1, NT5E, NTRK2, NUPR1,
OLFM4, OLFML3, OPTN, OSBPL3, PAMR1, PARP12, PAWR, PBX1, PBX3, PCSK1, PDGFA, PDGFC, PDP1, PDZK1IP1, PHLDA1, PHLDA2, PLA2G2A, PLA2G4C, PLAT, PLAU, PLCB1, PLEKHB1, PLK1, PLK2, PLPPR1,
PLXNB2, PNP, POSTN, PPP1R15A, PPP2CB, PRKAG2, PRKCB, PRMT1, PRSS3, PSAP, PTGER4, PTN, PTP4A1, RAB11FIP1, RAB9A, RABGAP1L, RASSF2, RDX, REG1A, RELB, RETREG1, RFTN1, RFX5, RGS2, RGS20,
RGS4, RIGI, RNF13, RPL10, RPS26, RPS4Y1, RRP12, RUVBL2, S100A2, S100P, SARAF, SATB2, SCML1, SDC1, SDC4, SDCBP, SEL1L3, SEMA3A, SERPINA1, SERPINA3, SERPINE2, SETBP1, SFRP1, SH3TC1, SHQ1,
SIDT2, SLC11A2, SLC20A1, SLC2A6, SLC31A2, SLC39A6, SLCO3A1, SMAGP, SMYD2, SNAI2, SNN, SOCS2, SOD2, SOX11, SOX4, SPIB, SPON1, SPRY1, SPRY2, SPRY4, SRPX, SRSF6, SRSF7, ST3GAL5, STAB1,
STAT3, STC1, STEAP1, STMN2, STOM, STX1A, SYNGR2, SYNPO, TACC3, TACSTD2, TAGLN2, TAP1, TAPBP, TARBP1, TAX1BP3, TFAP2B, TFPI2, TGFBI, TGM2, TIPARP, TJP2, TMED2, TMT1A, TNFAIP2, TNFAIP3,
TNFAIP6, TNFRSF12A, TNFSF10, TNIP1, TNNC1, TNS3, TOB2, TOP1, TRAF1, TRD, TRDV3, TRIB3, TRIM14, TRIM29, TRPS1, TSC22D3, TSEN2, TSPAN13, TSPAN4, TSPAN5, TTC39A, TUBA4A, TYMP, UGT2B28, VCAM1,
VNN1, VWF, WDR12, WWTR1, XBP1, YRDC, ZFHX4, ZFP36L2, ZHX2, ZNF586
